Gene set: SLK knockdown 96h PC3
Species: Homo sapiens
Database: Enrichr library L1000 Kinase and GPCR Perturbations
Set type: genes differentially expressed after knockdown, knockout, mutation or overexpression of the named gene
Resource: https://clue.io/

Up-regulated or higher (300):
ABCB9, ACAP1, ACTB, ADAM5, ADAMTS6, ADAMTS8, ADCYAP1, ADGRD2, ADGRV1, ADRA1A, AKIRIN2-AS1, ANP32CP, ATOH1, ATP1B4, ATP5F1A, ATXN3L, AVP, BAIAP2L2, BAZ2A, BMP8B, BTK, BUD31, C14ORF56, CASP10, CCNK,
CD22, CDC42EP4, CDX4, CEACAM21, CELF3, CFTR, CHRNB3, CHRNB4, CNTN5, CPNE3, CRYBG2, CSN2, CTAGE1, CTAGE11P, CXXC1, CYP11A1, CYSLTR1, CYTH3, DELEC1, DGKB, DIAPH2-AS1, DNAH2, DNAJC16, DOCK5, ERICH1,
ETV7, EXOC6B, EXOC7, FAM110D, FAM135A, FAM182B, FAM204A, FAM66D, FBXW10B, FBXW4P1, FCAR, FLJ11710, FLJ20712, FMO6P, FTL, FUT7, G6PC2, GABRR1, GCKR, GCM1, GCM2, GH2, GIPR, GJA9, GLRA1,
GLRA3, GM2A, GNAT1, GNAT2, GORASP1, GP5, GPR6, GPR85, GPS2, GRIP1, GRM6, GRN, GTPBP10, GUCY2F, H2BC14, H2BC3, H3-4, H3C11, HCG4B, HCRTR1, HERC3, HHIPL2, HNF4G, HNRNPA3P1, HOXA2,
HOXD9, HRH4, HTR3B, HYDIN, IFNA1, IFNA10, IFNA5, IGH, IL17A, IL21, IL4, INSL3, JAK3, KCNC2, KCNH6, KEAP1, KIAA0319, KIR3DX1, KISS1, KRT19P2, KRT37, LCOR, LFNG, LGALS13, LHCGR,
LILRA1, LINC00474, LINC00588, LINC02249, LOC100127886, LOC100130331, LOC100287387, LOC100505960, LOC644450, LRCH1, LRRC37BP1, LY6G6D, MACROH2A1, MAGEB4, MAGEC3, MAP4K2, MAPK4, MAU2, MBD2, MED25, MGAT5, MPIG6B, MTMR10, MTMR7, MUSK,
MYF5, MYO3A, MYOG, NABP1, NAG18, NDUFAF5, NEU2, NEUROD4, NMBR, NMT2, NOX3, NPAS3, NPM1, NPRL2, NPVF, NPY4R, NR5A1, NSD3, NT5M, OBP2A, OLAH, OPRD1, OR10C1, OR6A2, OR7C1,
OR7C2, OR7E36P, P2RX2, PADI4, PDE12, PDIA2, PFKFB2, PIK3CD, PIK3CG, PLAAT2, PPARA, PPEF2, PPP4R2, PPP6R2, PRDM9, PRKN, PRO2012, PRSS53, PRY, PSG1, PSG2, PSG3, PSG4, PSG6, PSG7,
PSG9, PSME1, PSMG2, PSORS1C1, PTCH2, PTGDR, PTH, PVT1, RAD21L1, RAP2B, RAPGEF3, RBM5, RFPL2, RGS14, RIN1, RNF17, ROBO4, RPL13A, RPL17, RPL18, RPL29, RPL3, RPL5, RPL7, RPS14,
RPS25, RPS28, RPS3A, RPS7, RRAGB, RRH, S100G, SAA3P, SAP18, SBSPON, SCN10A, SCNN1D, SCTR, SH2D3C, SH3BP2, SLC25A6, SLC48A1, SLC5A4, SLC6A2, SMG6, SMIM2, SP100, SP3P, SP4, SPICE1,
SPO11, SPTLC3, SQSTM1, STAMBPL1, STS, TAS2R14, TAS2R16, TAS2R4, TBC1D29P, TBC1D2B, TBX4, TCL6, TEX11, TEX12, TIGD6, TMEM115, TNP2, TP53AIP1, TPT1, TRAF3IP2, TRGV5, TRPC3, TRPM1, TRPM3, TRPV1,
TRPV5, TSBP1, TTC22, UBE2A, URB1, USH2A, USP22, UTS2, VENTXP1, VRK3, VSX1, VWA7, WNT2B, WSCD2, XCR1, XKR8, YTHDC1, ZBP1, ZFP2, ZIC4, ZNF134, ZNF287, ZNF556, ZNF80, ZNF81

Down-regulated or lower (300):
CACNA1F, SNX29, GPR75, ASIP, YY1, CHM, CCDC28B, THAP9, TAS2R10, PRELID3A, PSPN, ID2B, ZNF510, GRID2, CACNA1S, CEP63, MYH7, FAF1, CMPK1, RARG, AP4S1, MBTPS2, LDHAL6B, MSH3, CMKLR2,
SHANK1, INVS, KIAA0586, LOC441601, NUP160, MAPKAPK5-AS1, PCNX2, DOLPP1, CD6, EDDM3B, RBMXL2, CIB2, DIPK2B, PWAR5, GPR19, DOC2A, SLC66A1, EFCAB6, CACNB1, OR3A1, BBS9, AGO1, SCN1A, TCP10L, KALRN,
GAP43, GPLD1, SETD3, TMEM39B, PPFIA2, PKLR, MAP3K9, RSPH6A, PTPA, GCGR, B3GALT1, EMILIN2, VAV2, PDCL, IQSEC2, DUSP21, LY6G6E, MTMR8, KPNA1, DAB1, WDTC1, KATNB1, SCAI, ZNF41, PTMA,
SCAND2P, CYLC2, TAAR5, ADCY10, PCID2, F11, MTMR12, DLGAP2, SCN8A, GFM1, RAN, SPRED2, C10orf95, TOM1L2, UBAC1, ABI2, DHRS7, TTTY2, LOC257152, DHODH, FAM13C, THPO, OAZ3, HIRIP3, MAP2K5,
SPAG11A, CAT, UBA52, PKNOX1, AVPR2, HTR1A, SIVA1, FBXO41, GRIN2B, DNAH9, PFN1, TDRKH, GPR21, WDR62, XYLB, MEPE, BTRC, HSPA1L, CRHR2, B3GNT4, NUP54, LOC729799, KRT83, CNOT4, RIBC2,
HOXC11, ACSM1, ZNF221, SKIL, TMEM151B, PRDM5, TEX28, FNDC8, CCT8L2, PCDHA9, TUBA3C, H2AP, OR1D2, IPO8, ASPHD1, PRPS1L1, C1QL1, H4C6, PRKAA2, RECQL5, CACNG5, RAD54L, CABP5, PCDH11Y, ELP6,
PREX2, POLG, RHO, SMG7-AS1, MC2R, CCDC30, CYP3A7, DRC8, ZNF440, SHC3, MAP3K10, LDB3, ZNF280D, MBTD1, OR2B2, OR12D3, PPP2R2B, LMO1, ADAMTS13, CHRNA10, GNL3LP1, NR2F6, ANGPTL8, CLSPN, EFCAB11,
RND2, CD4, POMT2, ART1, ACTN2, ZNF586, ARHGAP28, DDX10, MVB12B, PGRMC1, PIGO, MORC1, GP6, LRP1B, EPM2A, DLGAP1, ENOPH1, ZNF550, HLCS, EDA, QSER1, RNF5, NRF1, ERC2, SYCP1,
CEP85, ZNF154, ZSCAN12, PHEX, SEC14L3, RAB40A, C2orf72, CMKLR1, WDR25, FOXN1, PRKACG, SPATA31C2, NSUN7, LOC100507009, MAGIX, SPATA6, HLA-DOA, NOCT, MCF2, LETM1, MINAR1, KIR2DL1, RAB30, PDC, SYNGR4,
TPT1P8, AMBN, PKDREJ, DSTYK, PCDHGB5, PMCH, RPL3L, POU6F2, CCR4, OR1F2P, AP1B1, LOC647070, CHD9, MMACHC, CDKL5, FAAP24, RIC8B, HAX1, BTG4, DTX3, TRMT9B, PDHA2, DBT, HAP1, LOC729164,
FANCC, LINC01711, THRB, RAC3, CABP1, FGF16, PBOV1, RPN1, UNC13A, NUP188, C11orf16, PLA2G2F, IL36R, CDH8, APOL5, SART3, GRK4, DCAF7, KLF8, TUBA8, CYP2U1, SLC25A21, FOXD3, ANK1, AFF2,
ADAM22, SOX14, SURF2, IL16, GABRA3, IL12RB1, TSSK2, NRAP, CHST10, CYP2D6, ZNF391, NPRL3, GRM5, ADARB2, ATP5MC2, CHD5, OCM2, NLGN3, R3HDM1, USP27X, ZBTB1, ZBTB25, DMC1, INPP5B, NUP214
